Organism: Homo sapiens
Source: Harmonizome dataset NIBR DRUG-seq U2OS MoA Box Gene Expression Profiles
Set type: drug perturbation
Association: gene-drug perturbation associations by differential expression of gene following drug perturbation
Measurement: gene expression by RNA-seq

Increased expression (84):
CDPF1, NDUFAF8, FDXR, MT2A, TIMP1, UBC, BAX, PHLDA3, S100A6, RPS27L, CCL4L2, GPX1, NME1, MYEOV, PHPT1, CYFIP2, CCL4, NNMT, SDC4, POLR2L, TRIP6, MT1E, FRMD6, RPS19, NDUFA3,
RPL36, ELOB, PARD6G, NECTIN4, MIMS2, GDF15, CCND2, NDUFA13, F2R, FHL2, LGALS1, IL32, RPLP2, KRT17, RBM14-RBM4, NTPCR, TPM2, RPS15, VPS28, CSNK1E, S100A10, S100A2, RPS11, MRPL52, GSTP1,
SUGCT, TAF10, UBB, SEC14L2, FAU, TSTD1, BEX2, NINJ1, COX5B, RPS21, C19orf33, CCDC142, INKA2, ATP5MF, NDUFS5, LARP6, AIG1, SNRPC, CSF2, KRT18, RPLP1, RPL38, BBC3, PFN1, TNIP1,
ODAPH, S100A9, KRTAP3-1, RABEPK, CYSTM1, MVP, MXD4, SNRPD2, MAP2K3

Decreased expression (96):
- RRM2 (ribonucleotide reductase regulatory subunit M2)
- RPL10A (ribosomal protein L10a)
- RPL22L1 (ribosomal protein L22 like 1)
- IMPA2 (inositol monophosphatase 2)
- DHRS2 (dehydrogenase/reductase 2)
- MARCKSL1 (MARCKS like 1)
- RPL3 (ribosomal protein L3)
- HSPA1A (heat shock protein family A (Hsp70) member 1A)
- PCLAF (PCNA clamp associated factor)
- STMN1 (stathmin 1)
- TK1 (thymidine kinase 1)
- DHCR7 (7-dehydrocholesterol reductase)
- CALM2 (calmodulin 2)
- PDXK (pyridoxal kinase)
- MAGED1 (MAGE family member D1)
- MCM7 (minichromosome maintenance complex component 7)
- FEN1 (flap structure-specific endonuclease 1)
- DHCR24 (24-dehydrocholesterol reductase)
- ELOVL5 (ELOVL fatty acid elongase 5)
- SCD (stearoyl-CoA desaturase)
- PARVB (parvin beta)
- SDF2L1 (stromal cell derived factor 2 like 1)
- CXCL14 (C-X-C motif chemokine ligand 14)
- CDK2AP2 (cyclin dependent kinase 2 associated protein 2)
- CIRBP (cold inducible RNA binding protein)
- PKIB (cAMP-dependent protein kinase inhibitor beta)
- MCM5 (minichromosome maintenance complex component 5)
- TUBB4B (tubulin beta 4B class IVb)
- EEF1D (eukaryotic translation elongation factor 1 delta)
- SHMT2 (serine hydroxymethyltransferase 2)
- TMSB4X (thymosin beta 4 X-linked)
- CDKN2C (cyclin dependent kinase inhibitor 2C)
- HYAL2 (hyaluronidase 2)
- MYBL2 (MYB proto-oncogene like 2)
- SPPL2B (signal peptide peptidase like 2B)
- FDFT1 (farnesyl-diphosphate farnesyltransferase 1)
- HSPA8 (heat shock protein family A (Hsp70) member 8)
- MCM3 (minichromosome maintenance complex component 3)
- PFKP (phosphofructokinase, platelet)
- AKR7A2 (aldo-keto reductase family 7 member A2)
- BIRC5 (baculoviral IAP repeat containing 5)
- TMEM37 (transmembrane protein 37)
- TPI1 (triosephosphate isomerase 1)
- MVD (mevalonate diphosphate decarboxylase)
- CPNE2 (copine 2)
- TUBB2B (tubulin beta 2B class IIb)
- PLEKHJ1 (pleckstrin homology domain containing J1)
- IDH2 (isocitrate dehydrogenase (NADP(+)) 2)
- UBE2C (ubiquitin conjugating enzyme E2 C)
- GAS6 (growth arrest specific 6)
- AURKB (aurora kinase B)
- FKBP4 (FKBP prolyl isomerase 4)
- SHC2 (SHC adaptor protein 2)
- PGM1 (phosphoglucomutase 1)
- CENPM (centromere protein M)
- UBAP2 (ubiquitin associated protein 2)
- PPP1R37 (protein phosphatase 1 regulatory subunit 37)
- CREB3L4 (cAMP responsive element binding protein 3 like 4)
- RPS9 (ribosomal protein S9)
- RAB11FIP4 (RAB11 family interacting protein 4)
- SH3D19 (SH3 domain containing 19)
- SLC25A15 (solute carrier family 25 member 15)
- RIOX1 (ribosomal oxygenase 1)
- HNRNPC (heterogeneous nuclear ribonucleoprotein C)
- RAB31 (RAB31, member RAS oncogene family)
- AHSA1 (activator of HSP90 ATPase activity 1)
- TTF2 (transcription termination factor 2)
- TMEM97 (transmembrane protein 97)
- SRSF3 (serine and arginine rich splicing factor 3)
- PHGDH (phosphoglycerate dehydrogenase)
- SERPINB6 (serpin family B member 6)
- ALDH3B1 (aldehyde dehydrogenase 3 family member B1)
- VDAC2 (voltage dependent anion channel 2)
- MAP1S (microtubule associated protein 1S)
- HAPLN1 (hyaluronan and proteoglycan link protein 1)
- MCM6 (minichromosome maintenance complex component 6)
- CALML4 (calmodulin like 4)
- SSBP3 (single stranded DNA binding protein 3)
- FGFRL1 (fibroblast growth factor receptor like 1)
- RBBP4 (RB binding protein 4, chromatin remodeling factor)
- ZNF688 (zinc finger protein 688)
- COASY (Coenzyme A synthase)
- CNN3 (calponin 3)
- SLC7A5 (solute carrier family 7 member 5)
- PMM1 (phosphomannomutase 1)
- ENAH (ENAH actin regulator)
- PGLS (6-phosphogluconolactonase)
- SERPINH1 (serpin family H member 1)
- HNRNPA0 (heterogeneous nuclear ribonucleoprotein A0)
- ACOT7 (acyl-CoA thioesterase 7)
- TUBB2A (tubulin beta 2A class IIa)
- CPNE1 (copine 1)
- PIF1 (PIF1 5'-to-3' DNA helicase)
- CBX2 (chromobox 2)
- ADIPOR2 (adiponectin receptor 2)
- ELAVL1 (ELAV like RNA binding protein 1)

Gene set: AA-45-AA67_10uM
Dose=10uM, Fluorouracil, thymidylate synthase targeting TYMS (Novartis, 3385)
Link: https://pubchem.ncbi.nlm.nih.gov/compound/3385
